Gene list: CPC019 HT29 6H-BRD-K98824517-10.0
Species: Homo sapiens
Database: Enrichr library LINCS L1000 Chem Pert
Set type: genes differentially expressed after treatment with a drug or compound
Resource: https://clue.io/

Up-regulated or higher (108):
COPS3, COPZ2, ARID5B, C5, ARPC2, AHNAK, AP2S1, CACNA1D, C11orf71, BCLAF1, GPR22, CCL5, PTK2B, GMPPA, NFATC3, CNPY2, FN1, PKP3, UBQLN2, DKK3, CCL18, PRCP, HOMER2, CDC40, ACAA2,
ADAM17, DDIT4, ADAP2, FOXC2, SMC1A, C10orf95, ASB1, FAM149B1, RARB, EHMT1, SH3BP5, CRBN, ZNF287, ADH5, PPIL2, CACNG5, HLF, FRMPD1, ALDH3A1, PCGF2, HCFC2, GPR107, SYTL2, ITPR1, DHRS12,
NR2F6, ANKRA2, IKBKB, ABHD2, CA12, AMDHD2, CD44, DCAF6, BNC2, ARID4B, HEMK1, FBXL12, CHMP1B, CCL17, ARHGEF3, ADRA1A, APEH, MAP3K7, CCDC106, EPPK1, ACSBG1, ASIC2, EPHA3, INTS3, SPACA9,
CEP72, CENPS, CACNG4, TCERG1, ARHGAP28, CDH17, ABCA5, CHRNG, PMM2, KIF5C, ANGPTL2, BAP1, CHMP6, ALG12, DICER1, ESR1, CPA2, HLTF, AKT3, GPATCH1, GNAI3, ATP2B3, ADM, HEBP1, PNLIPRP2,
DERA, ATG9A, EIF1AX, UBE2C, DNAI2, CAPZA2, CREB3L1, SORBS3

Down-regulated or lower (24):
SRC, CCL22, SLC30A10, PLSCR4, RIMS2, ACAA1, ACTR5, PLP1, PLSCR2, DAXX, SRPK3, SLC38A6, ZNF821, PUM2, SLC29A1, ABCA8, CRB1, PSMD10, CCND3, SERPINB3, DOCK6, EHBP1, RNASEH2A, ZNF83
